# CPD002 MCF7 24H-digoxin-10.0

Organism: Homo sapiens
Source: Enrichr library LINCS L1000 Chem Pert
Set type: genes differentially expressed after treatment with a drug or compound
Resource: https://clue.io/

Up-regulated or higher (135):
- TLCD3A (TLC domain containing 3A)
- CFH (complement factor H)
- HEATR1 (HEAT repeat containing 1)
- TCL6 (T cell leukemia/lymphoma 6)
- STK38 (serine/threonine kinase 38)
- TCF12 (transcription factor 12)
- IKBKB (inhibitor of nuclear factor kappa B kinase subunit beta)
- EGF (epidermal growth factor)
- PSMA7 (proteasome 20S subunit alpha 7)
- IFNA14 (interferon alpha 14)
- NPR3 (natriuretic peptide receptor 3)
- ADAM23 (ADAM metallopeptidase domain 23)
- C6orf62 (chromosome 6 open reading frame 62)
- ATP10B (ATPase phospholipid transporting 10B (putative))
- PLPBP (pyridoxal phosphate binding protein)
- NRP1 (neuropilin 1)
- CTBP1 (C-terminal binding protein 1)
- ZNF821 (zinc finger protein 821)
- MMP11 (matrix metallopeptidase 11)
- ARHGAP28 (Rho GTPase activating protein 28)
- PSMA2 (proteasome 20S subunit alpha 2)
- CDKN2D (cyclin dependent kinase inhibitor 2D)
- KAT6A (lysine acetyltransferase 6A)
- NUP93 (nucleoporin 93)
- ITCH (itchy E3 ubiquitin protein ligase)
- VWA7 (von Willebrand factor A domain containing 7)
- HIVEP3 (HIVEP zinc finger 3)
- DDX31 (DEAD-box helicase 31)
- CPLX2 (complexin 2)
- PTPRC (protein tyrosine phosphatase receptor type C)
- DPM2 (dolichyl-phosphate mannosyltransferase subunit 2, regulatory)
- HUWE1 (HECT, UBA and WWE domain containing E3 ubiquitin protein ligase 1)
- FOSL2 (FOS like 2, AP-1 transcription factor subunit)
- RAD50 (RAD50 double strand break repair protein)
- TANC2 (tetratricopeptide repeat, ankyrin repeat and coiled-coil containing 2)
- STUM (stum, mechanosensory transduction mediator homolog)
- NPRL3 (NPR3 like, GATOR1 complex subunit)
- TBC1D1 (TBC1 domain family member 1)
- ACSBG1 (acyl-CoA synthetase bubblegum family member 1)
- BTD (biotinidase)
- CYP46A1 (cytochrome P450 family 46 subfamily A member 1)
- HCG4B (HLA complex group 4B)
- APBA1 (amyloid beta precursor protein binding family A member 1)
- HIGD2A (HIG1 hypoxia inducible domain family member 2A)
- GTSE1 (G2 and S-phase expressed 1)
- PPP2R5B (protein phosphatase 2 regulatory subunit B'beta)
- PPP2R5C (protein phosphatase 2 regulatory subunit B'gamma)
- EPS8L1 (EPS8 signaling adaptor L1)
- RPL23AP32 (ribosomal protein L23a pseudogene 32)
- TBC1D9B (TBC1 domain family member 9B)
- LMF2 (lipase maturation factor 2)
- AKAP9 (A-kinase anchoring protein 9)
- ITGA2B (integrin subunit alpha 2b)
- MAP2K5 (mitogen-activated protein kinase kinase 5)
- CYLD (CYLD lysine 63 deubiquitinase)
- AASS (aminoadipate-semialdehyde synthase)
- GGT5 (gamma-glutamyltransferase 5)
- HNRNPA3 (heterogeneous nuclear ribonucleoprotein A3)
- GFAP (glial fibrillary acidic protein)
- NPR2 (natriuretic peptide receptor 2)
- KCNK7 (potassium two pore domain channel subfamily K member 7)
- BAHCC1 (BAH domain and coiled-coil containing 1)
- ZNF365 (zinc finger protein 365)
- SERPINB2 (serpin family B member 2)
- MPIG6B (megakaryocyte and platelet inhibitory receptor G6b)
- HAUS5 (HAUS augmin like complex subunit 5)
- CWH43 (cell wall biogenesis 43 C-terminal homolog)
- FAM234B (family with sequence similarity 234 member B)
- CD163 (CD163 molecule)
- CCDC6 (coiled-coil domain containing 6)
- PTMA (prothymosin alpha)
- ELAC2 (elaC ribonuclease Z 2)
- SUB1 (SUB1 regulator of transcription)
- CUL9 (cullin 9)
- PNP (purine nucleoside phosphorylase)
- ESR1 (estrogen receptor 1)
- ARID3B (AT-rich interaction domain 3B)
- ARIH1 (ariadne RBR E3 ubiquitin protein ligase 1)
- APOO (apolipoprotein O)
- KLHL21 (kelch like family member 21)
- FOXF1 (forkhead box F1)
- COX7C (cytochrome c oxidase subunit 7C)
- ZNF16 (zinc finger protein 16)
- H2BC4 (H2B clustered histone 4)
- CD44 (CD44 molecule (IN blood group))
- PWP1 (PWP1 homolog, endonuclein)
- TNC (tenascin C)
- ATP2B1 (ATPase plasma membrane Ca2+ transporting 1)
- CASP10 (caspase 10)
- CSNK2A1 (casein kinase 2 alpha 1)
- RGL2 (ral guanine nucleotide dissociation stimulator like 2)
- TAF1A (TATA-box binding protein associated factor, RNA polymerase I subunit A)
- EPHA2 (EPH receptor A2)
- VAMP2 (vesicle associated membrane protein 2)
- AKIRIN2-AS1
- ITGA4 (integrin subunit alpha 4)
- IDH3B (isocitrate dehydrogenase (NAD(+)) 3 non-catalytic subunit beta)
- NTRK2 (neurotrophic receptor tyrosine kinase 2)
- WASHC5 (WASH complex subunit 5)
- CXCL13 (C-X-C motif chemokine ligand 13)
- LPIN1 (lipin 1)
- SERPINA6 (serpin family A member 6)
- FRY (FRY microtubule binding protein)
- HSPA13 (heat shock protein family A (Hsp70) member 13)
- CAPN10 (calpain 10)
- TRAM2 (translocation associated membrane protein 2)
- FGF6 (fibroblast growth factor 6)
- PTGES (prostaglandin E synthase)
- NEU2 (neuraminidase 2)
- IDH3G (isocitrate dehydrogenase (NAD(+)) 3 non-catalytic subunit gamma)
- CCND2 (cyclin D2)
- DDX28 (DEAD-box helicase 28)
- ADCYAP1 (adenylate cyclase activating polypeptide 1)
- ANXA4 (annexin A4)
- HFE (homeostatic iron regulator)
- IKBKE (inhibitor of nuclear factor kappa B kinase subunit epsilon)
- ATXN10 (ataxin 10)
- GJD2 (gap junction protein delta 2)
- CEP104 (centrosomal protein 104)
- RNGTT (RNA guanylyltransferase and 5'-phosphatase)
- CLEC10A (C-type lectin domain containing 10A)
- PRR14 (proline rich 14)
- CYP51A1 (cytochrome P450 family 51 subfamily A member 1)
- ARPC4 (actin related protein 2/3 complex subunit 4)
- DYRK2 (dual specificity tyrosine phosphorylation regulated kinase 2)
- BDH2 (3-hydroxybutyrate dehydrogenase 2)
- RNF19B (ring finger protein 19B)
- HIGD1B (HIG1 hypoxia inducible domain family member 1B)
- FLJ42627 (uncharacterized LOC645644)
- JPT2 (Jupiter microtubule associated homolog 2)
- REG1CP (regenerating family member 1 gamma, pseudogene)
- FBXW10B (F-box and WD repeat domain containing 10B)
- PKP3 (plakophilin 3)
- SNRPD1 (small nuclear ribonucleoprotein D1 polypeptide)
- CELP (carboxyl ester lipase pseudogene)

Down-regulated or lower (165):
AARS1, ABCG1, ABHD2, ABHD6, ACTG1, ACTL7A, ADAM20, ADH5, ADNP2, AFM, AKAP13, AKR1C1, AKR1D1, ALDH18A1, ALPK3, AMBRA1, ANAPC2, AP3S2, ARAP2, ARL6IP4, ARMH3, ARNT2, ASAH1, ASMT, ASTN1,
ATRN, ATXN7L1, B3GALT1, B3GAT1, BID, BLMH, BNC2, BNIP3L, CALCRL, CALM1, CALM3, CANT1, CAPZB, CASP10, CD4, CD7, CDC14B, CENPC, CENPN, CEP135, CEP57, CES2, CETN3, CHD3, CLTB,
COASY, COL19A1, COPB2, CPA4, CPOX, CREM, CRY1, CRYGA, CRYGB, CRYGC, CSTF1, CYP2W1, DDO, DDR1, DDX19A, DMAC2, DOCK6, DOCK9, DSP, DST, ECD, EDNRB, EFCAB14, ELAVL1, ELK4,
EML3, ENPP1, EPB41, EPHB2, ETAA1, EVA1B, EXTL1, FAM135A, FAM193A, FASTKD2, FBXO11, FCGR2C, FERMT2, FHL1, FIS1, FN1, FOXG1, FOXO4, FRMPD1, GABBR2, GABPB1-IT1, GALR3, GAPDH, GAS2L1, GGA3,
GNB1, GNPAT, GPR161, GRB14, GRM4, GRN, GUK1, H2BC8, HAND2, HBQ1, HDGFL3, HFE, HSF1, ICAM3, IFNA2, IHH, IL6, ITFG2, LINC03124, LPGAT1, MAP4K4, MBNL2, MNAT1, NOP14-AS1, NPEPL1,
NRAS, NRIP1, NT5DC2, OXA1L, OXSM, PAICS, PAK6, PCM1, PECR, PIGB, PIK3C2B, PIN1, POP4, PSMB10, PSMG1, RAB11B, REEP4, RPS6, RPS6KA1, RREB1, SHB, SKIC2, SMNDC1, STXBP2, TAC1,
TASOR2, TAT, TBC1D31, TIMCC, TMEM109, TMEM258, TPD52L2, TRAPPC6A, TSR3, USP14, UTP25, VIPAS39, WDR83OS, XPNPEP3, ZNF586
